Organism: Homo sapiens
Source: Enrichr library RNA-Seq Disease Gene and Drug Signatures from GEO
Set type: genes differentially expressed between conditions of a GEO RNA-seq study
Resource: http://www.ncbi.nlm.nih.gov/geo/

Up-regulated or higher (496):
ABHD17A, ABR, ACADVL, ACSL1, ACTB, ACTG1, ACTN4, ACTR2, ACTR3, ADAP1, ADCY7, ADD1, ADGRG5, AGRN, AKT1, ALDOA, ALOX5AP, ANKRD13D, AP1B1, AP1S2, AP2A1, AP3D1, APOBR, APOC2, APOC4-APOC2,
ARAP1, ARF1, ARF3, ARHGAP27, ARHGAP30, ARHGAP45, ARHGDIA, ARHGDIB, ARHGEF1, ARHGEF3, ARL6IP1, ARPC1B, ARPC3, ARPC5, ARRB2, ASPM, ATAD2, ATG13, ATG16L2, ATP10A, ATP11A, ATP1A1, ATP2A3, ATP5MC2, ATP6V1B2,
ATRN, ATXN2L, B2M, B4GALT5, BAG6, BAHCC1, BIN2, BMF, BRD2, BRD4, BSG, BTG2, BUB3, CALM3, CAP1, CAPG, CAPN1, CAPN2, CAPNS1, CAPZB, CBX5, CBX6, CCAR1, CCAR2, CCDC88B,
CCND3, CCNI, CCR1, CCT8, CD36, CD37, CD4, CD44, CD53, CD68, CD74, CD81, CDC20, CDC37, CDC42EP3, CDC42SE1, CDKN1A, CELF2, CENPF, CES1, CFL1, CFP, CHD3, CHI3L1, CIC,
CIRBP, CKAP5, CLIC1, CLIC4, CLTC, CNN2, COMT, CORO1A, COTL1, COX8A, CSDE1, CSK, CST3, CTDSP2, CTSB, CTSD, CTSZ, CYBA, CYC1, CYP1B1, CYRIB, CYTH4, DAZAP2, DBN1, DBNL,
DDX17, DDX39B, DDX5, DENND4B, DNAJC5, DNM2, DNMT1, DOCK10, DOCK2, DOCK8, DOK2, DOT1L, DPP9, DTX4, EEF1D, EEF2, EHBP1L1, EIF3CL, EIF4G1, EIF4G2, EMP2, EMP3, EP300, EPB41L3, EPN1,
ERBIN, ERMP1, ESYT1, EWSR1, FAM111A, FAM120A, FERMT3, FGR, FKBP8, FLT3, FTH1, FUCA1, FXYD5, G6PD, GAK, GAPDH, GAS6, GMIP, GNAI2, GNAS, GNB1, GNB2, GOLGA8J, GOLGA8N, GPAA1,
GPX1, GRINA, GRN, GSN, H3-3A, HCK, HCLS1, HDAC5, HERC1, HERPUD1, HK2, HLA-A, HNRNPA0, HNRNPA2B1, HNRNPC, HNRNPH1, HNRNPL, HNRNPM, HNRNPU, HNRNPUL2, HOOK3, HP1BP3, HPD, HRH2, HSP90AB1,
HSPH1, HTT, IFI30, IFNAR2, IKZF1, IL17RA, IL6R, INPP5D, INPPL1, IQGAP1, IRF2BP2, IRF5, ITGA7, ITGAL, ITGB2, ITGB7, ITM2C, JAK1, KCNAB2, KIF21B, KIF5B, KLF13, KMT2B, KMT2D, LAPTM5,
LASP1, LAT2, LCP1, LENG8, LGALS1, LILRB4, LMNA, LMNB1, LMNB2, LPXN, LRCH4, LRG1, LRPAP1, LSM4, LSP1, LST1, LY6E, LYST, MAML1, MAN2B1, MAN2C1, MARCKSL1, MBOAT7, MCL1, MCM5,
MDC1, MED13L, MKI67, MKNK2, MMP14, MMP2, MOB1A, MPRIP, MRTFA, MSN, MT-ND5, MVP, MYBPH, MYH9, MYL12A, MYL6, MYO1F, MYO1G, MYO9B, NAGA, NAPSB, NBEAL2, NCAPD2, NCF1, NCF1B,
NCF1C, NCF4, NCKAP1L, NCOA3, NCOR2, NHERF1, NISCH, NLRC5, NOTCH1, NOTCH2, NRIP1, NSD2, NT5DC2, NUCB1, NUMA1, OAZ1, OGFR, OGFRL1, OPN3, OSBPL8, PAK1, PARVG, PASK, PDLIM1, PDLIM2,
PDLIM7, PFKL, PFKP, PFN1, PGD, PI4KA, PIK3AP1, PIK3CD, PIM1, PITX1, PKM, PKN1, PLCB2, PLD3, PLD4, PLEC, PLEKHG2, PLK1, PLP2, PLPPR2, PLXDC2, PLXNB2, PNPLA6, POLD1, POLD4,
POLR2A, POLR2E, PPP1CA, PPP1R12C, PPP1R9B, PPP2R1A, PPP6R1, PREX1, PRKCD, PRKCSH, PRMT2IP, PRPF19, PRPF8, PRRC2A, PRRC2C, PSAP, PSD4, PTBP1, PTK2B, PTP4A3, PTPA, PTPN18, PTPN6, PTTG1IP, QSOX1,
RAB11B, RAB11FIP1, RAB1B, RAB31, RAC2, RAD21, RARA, RASSF2, RECQL4, RELT, RESF1, RHOA, RHOBTB2, RHOG, RNF144A, RNF213, RPL13A, RPL15, RPL18, RPL28, RPL29, RPL4, RPL41, RPL8, RPLP1,
RPS11, RPS15, RPS2, RPS20, RPS28, RPS5, RPS6KA1, RPS6KA3, RPS9, RUNX3, S100A4, SAMHD1, SASH1, SATB1, SCAF11, SDC2, SEC16A, SELPLG, SEMA4C, SEMA6B, SEPHS2, SH2B3, SH3BGRL3, SH3BP2, SHKBP1,
SIPA1, SIRPA, SKI, SLC16A3, SLC23A2, SLC29A1, SLC2A5, SLC2A6, SLC44A1, SLC45A4, SLC7A5, SMC4, SNRNP70, SNRPB, SON, SPEN, SPI1, SQSTM1, SRCAP, SRGN, SRRM2, SRRT, SRSF1, STAT6, STRN4,
STXBP2, SUGP2, SUN2, SUPT5H, SYMPK, TACC1, TACC3, TAF15, TAGLN2, TALDO1, TAPBP, TBC1D5, TCIRG1, TGFB1, TGFBR1, TGOLN2, THBD, TIFAB, TK1, TLE3, TLN1, TMBIM6, TMEM109, TMEM259, TMSB4X,
TNFAIP2, TOP2A, TPI1, TPM3, TPM4, TPR, TPT1, TRAF3IP3, TRIM28, TRIP12, TTC28, TTYH3, TUBA1B, TUBB4B, TXNIP, TYK2, TYMP, TYROBP, U2AF2, UBA1, UBB, UBC, UBE2S, UBQLN1, UNC13D,
UNC93B1, UQCRC1, USP34, USP4, VASP, VAV1, VIM, VSIR, WAS, WDR1, WDR6, XYLT1, YWHAB, YWHAZ, ZBTB7B, ZFP36, ZMIZ1, ZNF207, ZNF385A, ZWINT, ZYX

Down-regulated or lower (497):
ABHD15, ACAT1, ACSM3, ADD2, ADGRA2, ADISSP, AHNAK, AHRR, AHSA1, AK2, ALDH18A1, ALDH5A1, ALOX12, ANKHD1-EIF4EBP3, ANKRD27, ANKRD28, ANP32A, ANXA6, APEX1, APLP2, ARHGEF6, ARID1A, ARL8B, ASS1, ATIC,
ATL3, AZU1, B3GNT7, BEX1, BTF3, BZW2, C1QBP, C8orf33, C9orf78, CAD, CALR, CANX, CAPRIN1, CAT, CCDC47, CCR2, CCT2, CCT3, CCT4, CCT6A, CDCA7, CDK4, CDK6, CDKN1B, CERKL,
CERS6, CFD, CFLAR, CGAS, CGREF1, CH17-472G23, CH507-9B2, CHCHD3, CHID1, CIDEB, CLEC11A, CLSTN2, CLTCL1, CNBP, CNDP2, COL27A1, COLGALT1, COPG2, COQ8A, CPT1A, CS, CSPG4, CTD-2207O23, CTSG, CXCR4,
DARS1, DCTD, DDB1, DDX1, DDX21, DENND10, DENND1B, DESI1, DKC1, DNAAF5, DNAJA1, DNAJB6, DNPH1, DRC8, ECHS1, EEF1A1, EEF1A2, EEF1B2, EIF3A, EIF3B, EIF3C, EIF3E, EIF3M, EIF4B, EIF4EBP1,
EIF5A, ELANE, ELF1, EMB, ENO1, ENTREP3, EPB41, EPRS1, ERH, ERLIN1, ERP29, ESYT2, ETS2, F13A1, FABP5, FAM216A, FARSB, FASN, FBL, FCHSD2, FLNB, FNBP1, FOXJ3, FOXN3, FRY,
FUS, FUT4, G3BP1, G3BP2, G6PC3, GART, GCH1, GLUD1, GLUL, GMPS, GNAQ, GNL3, GOT2, GPI, GPR160, GPT2, GRAMD4, GRB2, GRIP1, GRK2, GRPEL1, GRSF1, GSPT1, GTF2I, HACD3,
HADHB, HDAC2, HDGF, HEATR1, HMGA1, HMGB1, HMGB1P5, HMGN2, HNRNPF, HNRNPUL1, HPS4, HSP90B1, HSPA5, HSPA8, HSPA9, HSPB1, HSPD1, HSPE1, HSPG2, HYOU1, IARS1, IARS2, IDH1, IFITM1, IFITM2,
IGFBP2, IGFBP4, ILF2, IPO4, IRAK3, IRF8, IRX3, ITGA4, JADE2, KBTBD11, KCNN2, KDM1A, KIAA0930, KPNB1, LAMP5, LARP1, LARS1, LAS1L, LDHA, LDLRAD4, LGALS9, LGR4, LOC102724594, LONP1, LRPPRC,
LRRC37A4P, LRRC75A, LYZ, MACROH2A1, MAP3K1, MAP4, MAT2A, MATK, MATR3, MAZ, MBNL1, MBTD1, MCCC2, MCFD2, MCM6, MDN1, ME2, MEGF8, MEX3A, MFSD1, MIF, MLC1, MLEC, MORF4L2, MPZL1,
MRE11, MRPL12, MRPL3, MRPS25, MS4A3, MS4A6A, MT-ATP6, MT-CO2, MT-CO3, MT-ND1, MT-ND2, MT-ND4, MT-ND4L, MTATP6P1, MTCH2, MTDH, MTHFD1, MTM1, MTND2P28, MTO1, MTSS2, MYB, MYC, MYO10, NASP,
NAV3, NCOA4, NDUFS5, NFYA, NKD2, NME1, NNT, NOLC1, NOP16, NPM1, NPM3, NQO1, NREP, NRROS, NSMAF, NUCB2, NUCLEOLIN, NUP62, ODC1, ONECUT2, P2RY2, P2RY8, P4HB, PA2G4, PABPC4,
PAICS, PALM2AKAP2, PARP1, PARP8, PATZ1, PCCB, PDCD11, PDCD4, PDCD5, PDE3B, PDE4DIP, PDIA3, PDIA4, PDIA6, PEBP1, PHB2, PHF10, PIEZO1, PLAC8, PLD6, PLEK, PLPPR3, PM20D2, PMPCA, PNP,
PODXL2, POLE3, POLR1A, PPA1, PPIA, PPM1G, PPP1R27, PRDX1, PRKDC, PRSS57, PRTN3, PSMA6, PSME1, PSME2, PTCD3, PTGES3, PTMA, PTPN7, PXK, PYCR1, PYGL, RAB27A, RABGAP1L, RALBP1, RAN,
RANBP1, RASGRP2, RBBP4, RCC2, REEP3, REPIN1, RETREG2, RNASE2, RNASET2, RNH1, RPL10, RPL11, RPL14, RPL17, RPL18A, RPL19, RPL21, RPL22, RPL23, RPL24, RPL26, RPL27, RPL27A, RPL30, RPL31,
RPL34, RPL35A, RPL36A, RPL37A, RPL38, RPL39, RPL5, RPL6, RPL7, RPL9P8, RPLP2, RPS10, RPS12, RPS14, RPS17, RPS18, RPS19, RPS23, RPS24, RPS25, RPS27A, RPS29, RPS2P5, RPS3A, RPS4X,
RPS6, RPS8, RRP1B, RSL1D1, RSL24D1, RUVBL1, RUVBL2, SACK1H, SAP18, SBNO1, SCD, SDHA, SEC63, SEL1L3, SEPHS1, SERBP1, SERP1, SERPINB8, SESN3, SFMBT2, SFXN3, SH3KBP1, SHANK1, SHQ1, SKP2,
SLC16A1, SLC1A4, SLC22A15, SLC26A2, SLC38A5, SLC39A14, SLC39A8, SLC43A1, SLC43A3, SLC5A6, SMARCC1, SMYD3, SND1, SNRPE, SOX4, SPART, SPIN4, SPN, SRM, SRP14, SRPK1, SRPRB, SRSF9, SSR2, ST13,
ST3GAL3, ST3GAL4, ST6GAL1, ST8SIA4, STAG3L2, STON1, STT3A, SURF4, SYK, SYNCRIP, TASL, TBC1D2B, TCOF1, TDRD7, TEC, TEX15, TFEC, TFRC, TMED2, TMEM233, TMEM43, TOMM20, TOMM70, TRAP1, TRGC1,
TRGC2, TRIM14, TRIM16, TRIP6, TRMT10C, TRPM2, TSPO, TSPOAP1, TSR1, TTBK2, TTC7A, TTN, TUBB, TUBB6, TXNDC5, TXNRD1, TYMS, UBAP2L, UBL5, UCP2, UGCG, UHRF2, UNC5C, UNG, URB1,
USP20, USP31, UTP4, VAMP8, VDAC3, VPS35, WDFY1, WDFY2, WT1, XBP1, XPO5, XPOT, XRCC5, YARS1, YBX1, ZBED4, ZBTB33, ZEB2, ZFP36L2, ZFR, ZMYND11, ZNF438

Gene set: BRD9-inhibitor MV4-11 GSE79284
Study: GSE79284
